# GSE193282_2_v_0_cd44_mouse

Organism: Mus musculus (genes given as human orthologs)
Source: Harmonizome dataset RummaGEO Gene Perturbation Signatures
Set type: gene perturbation
Association: gene-gene perturbation associations by differential expression of genes across RNA-seq samples from NCBI GEO
Measurement: gene expression by RNA-seq

kidney wt uuo strain c57bl/6 (control bcat ko) disease model surgery vs kidney cd44 / uiri strain c57bl/6 ko disease model surgery (RummaGEO, )

Increased expression (472):
AAMDC AARSD1 ABHD16A ABT1 ADAM15 ADPRS ADRM1 AEN AGAP3 AIFM2 AKT1S1 ALDOA ALKBH7 ANAPC11 ANAPC7 ANKS3 ANTKMT ANXA11 APH1A ARFGAP1 ARFGAP2 ARFIP2 ARHGDIA ARL3 ARL6IP4
ARL8A ASPSCR1 ATG4D ATP1A1 ATP1B1 ATP5F1D ATP5MC1 ATP5MC3 ATP6V0B ATP6V1B1 AVPI1 B3GAT3 B9D2 BAD BAIAP2L2 BANF1 BAP1 BBLN BCAR1 BCL7B BCL7C BEX3 BLVRB BOD1 BPGM
C11orf86 C12orf57 C19orf25 C1orf115 C1orf122 C1orf87 C1QBP C9orf78 CACTIN CALM3 CANT1 CCDC12 CCDC124 CCDC134 CCDC22 CCDC61 CDC34 CDC37 CDK11B CDS1 CENPB CHMP6 CIAPIN1 CKMT1B CLTB
COMMD9 COMTD1 COPE COPRS COPS6 COPS9 COQ7 COX14 COX5B CRB3 CRELD1 CRYM CS CSNK1G2 CTNNBIP1 CUEDC2 CYB5R3 CYC1 DBI DBP DCTN2 DDA1 DDRGK1 DDX49 DDX54
DMWD DNAJC11 DOHH DRAP1 DRC10 DTNBP1 DUS1L DVL1 DYNLL2 E4F1 EDF1 EEFSEC EGLN2 EIF3G EIF3L EMC10 EMC6 EMC8 EPN1 ERP29 ESPN ESRRA EXOSC4 FARSA FASTK
FBXL15 FBXW8 FDX2 FEM1A FJX1 FKBP8 FLYWCH1 FMC1 FOXRED1 FTL FXR2 GABARAP GADD45GIP1 GALE GALNT18 GAPDH GEMIN7 GHDC GIPC1 GLIS2 GLRX5 GNA11 GNB2 GNG14 GOT2
GPAA1 GPATCH3 GTF2F1 GTF3A H2AJ HDGFL2 HES6 HGFAC HIGD2A HINT3 HMOX2 HNRNPAB HRAS HSD11B2 HSD17B8 HYPK IDH2 IHH IRF3 KEAP1 KIF12 KIFC3 KLC2 KLC4 KLHDC3
KLHDC8A LAMTOR1 LAMTOR2 LAMTOR4 LMF1 LMNB2 LSM7 LYPLA2 MAF1 MAP1LC3A MAP2K2 MAVS MBD3 MCAT MEA1 MED22 MEN1 MGAT1 MICOS13 MICU1 MIEN1 MISP3 MLF2 MLYCD MPND
MPV17L2 MRM2 MRPL14 MRPL2 MRPL28 MRPL4 MRPL51 MRPL57 MRPS12 MRPS26 MRPS34 MRPS5 MRTO4 MYH1 MYL12B MYL6 NANS NAXE NCBP2AS2 NDUFA2 NDUFA8 NDUFB10 NDUFB8 NDUFS6 NDUFV1
NEIL1 NELFCD NENF NME4 NNT NOL3 NPEPL1 NR2F6 NT5C NT5M NUDT22 NUDT3 NUP62 NUTF2 OGFOD2 OST4 OTUB1 PABPN1 PACSIN2 PACSIN3 PAF1 PAFAH1B3 PALM3 PAM16 PCBD2
PCBP1 PCBP4 PCSK9 PDAP1 PDCD5 PEBP1 PES1 PET100 PEX39 PFDN6 PFN1 PGLS PGPEP1 PHB2 PHPT1 PI4K2A PIAS4 PICK1 PIGQ PIN4 PIP4K2C PLA2G12A PLEKHJ1 PLPP2 PMM1
PMVK POLDIP2 POLR1D POLR2E POLR2J POLR2L POP7 PPIL1 PPM1G PPP1CA PPP1R14B PPP4C PRCC PRKAG1 PROM2 PRSS8 PSMD3 PSMD9 PTDSS2 PTGES2 PTOV1 PTPA PTPMT1 PUS1 QTRT1
RAB17 RAB1B RAB24 RAB4A RAB5C RAE1 RALY RANGRF RASSF7 RBFA RBM4 RENBP REPIN1 REXO4 RFNG RHCG RHOT2 RITA1 RNASEH2A RNASEK RNASET2 RNF126 ROMO1 RPL10A RPL11
RPL13 RPL13A RPL21 RPL23 RPL27 RPL28 RPL32 RPL35 RPL36 RPL36A RPL41 RPL7A RPL8 RPLP2 RPP25L RPS15 RPS23 RPS9 RRP1 SAMM50 SARS2 SART1 SCAND1 SCRN2 SCYL1
SDHAF1 SEM1 SF3A2 SF3B2 SGTA SH3GL1 SIGIRR SIL1 SIN3B SIRT7 SLC13A2 SLC16A11 SLC25A12 SLC25A19 SLC25A28 SLC25A4 SLC25A51 SLC39A3 SLC39A7 SLC5A11 SMAGP SMDT1 SMG9 SMIM5 SNAPC5
SNRNP35 SNRPB SNRPD2 SNRPD3 SNRPF SNTA1 SNX8 SPPL2B SPSB3 SRRT SSR2 STARD10 STK11 STUB1 STX4 STXBP2 SUMF2 SV2A SZRD1 TACO1 TACR1 TADA3 TAF1C TALDO1 TARBP2
TEF TEPSIN TIMM10B TIMM13 TIMM8B TKT TLE5 TMC6 TMED9 TMEM11 TMEM134 TMEM171 TMEM234 TMEM258 TMEM259 TMEM276 TMEM42 TMPRSS2 TMUB1 TNFRSF12A TOMM40 TPRN TRABD TRAF4 TRAPPC3
TRAPPC6A TRIM40 TRIP6 TRIR TRMU TRNAU1AP TRPV4 TSEN34 TSPAN33 TSR3 TSSC4 TTYH2 TXNRD2 TYSND1 U2AF2 UAP1L1 UBAC1 UBALD1 UBALD2 UBE2M UBTF UCK1 UFC1 UNC119B UPF3A
UQCC2 UQCR11 URM1 USE1 USF2 USP5 VAPB VPS18 WBP1 WDR4 WHR1 WNK4 XPNPEP1 YBX1 YIF1B YIPF3 YJU2 ZBTB17 ZNF48 ZNF692 ZNF787 ZNHIT2

Decreased expression (1184):
PDS5B, PROS1, VIRMA, HP1BP3, NCAPD3, RFX7, RICTOR, ELF4, CECR2, ZBTB34, RP2, NSMCE2, SERINC5, ATF6, SEPTIN11, ATF2, RGS4, FBXO28, PARP11, SEC24D, TOPBP1, COPA, GTF2A1, REV3L, CDC27,
AKAP13, TMEM229B, TCF7L2, NFAT5, SLAMF7, KDM3A, GC, LRRC70, SCYL3, ABI1, RO60, TEX9, CBLB, ZUP1, RBM39, TBCE, TBC1D5, GPR4, ZFX, TGFBR2, GPRASP3, TP53INP1, SYNPO2, DPY19L1, TNFSF10,
SNX14, SLC40A1, PARVG, DHX36, TMCC1, SETD2, LRRCC1, PDS5A, RHOJ, PHF6, HECA, MYADM, TBC1D15, NIPBL, PLVAP, GPCPD1, CDK19, PPP1R3A, GOLPH3L, ROCK1, SOAT1, STX2, CRBN, LYN, AMN1,
SCARB1, XPO1, PRKAA1, FMNL2, ESRRG, ARSK, FAM76B, CTDSPL2, CFH, RB1, LMTK1, ATG14, ADGRL2, PGGT1B, CERS4, GPR65, CD93, KNG1, ZNF532, LCP1, PIGN, IDS, RLIM, SERPINB10, IFT81,
ATXN3, SHTN1, BPNT2, ABITRAM, SMAD1, LIFR, LRIF1, BCLAF1, RHBDL3, MMP19, RFX5, SLC6A15, KIF2A, STRN, PLSCR4, PLA2R1, TBC1D21, UGGT2, NBEAL1, HIVEP3, RBM5, STOM, IL1R1, SH3GLB1, USP22,
OGT, GOLGA1, KIF9, RAD52, EMSY, RC3H2, SLCO2B1, NEK4, TMEM209, WASHC5, CSMD3, KCNAB1, DTX3L, ZFC3H1, TP53BP1, ARIH1, ZZZ3, VSTM4, SEPTIN2, EPC2, FAM135A, IL2RG, HSPA12A, FAM13C, MDM4,
ENG, ELMO1, H1-1, TNFSF13B, KTN1, AKT3, LGALS9, PAPOLG, EPAS1, BPIFC, SOCS5, ZKSCAN8, SEMA3E, WDR35, PKN1, ELF1, SFMBT2, CRLF3, PIGB, MFAP3, VPS13B, TXLNG, LRRC32, HAUS2, DIAPH2,
PDE4B, MAMDC4, TPBGL, COL25A1, GFPT1, DENND4A, LY96, SKAP2, SETX, XRN2, GALNT4, ABI2, APBB1IP, NEURL3, COG5, KDSR, CLASP2, STAMBPL1, ADGRE1, PIK3R1, CD34, TAB2, MRC1, ABCA9, TEP1,
RAB32, TUT4, PPP1R9A, KCNJ2, RIF1, ANKLE2, ATP11C, CREBRF, ZNF239, PRR5L, PLAT, DENND4C, FCGR1A, LUC7L3, STING1, FNBP1L, ZFP62, SCIN, MIER1, GPR173, CLOCK, PCDH9, GAPVD1, CFAP300, PRELP,
PCDHA6, SLC30A4, CDK17, DENND4B, RASA3, AGTPBP1, STK36, APPBP2, MYCBP2, RFC1, ARID4B, PECAM1, ATP1B2, TLR9, DYNC2H1, IPO11, OXR1, RINL, SYT11, SEMA3D, SERPIND1, TRAF1, IKZF1, C19orf38, APOD,
ENOX2, STAT5B, ARHGAP17, BRD10, USP11, TFPI2, TOMM34, SAMHD1, SPATA6, SLC38A2, CR1L, MYNN, ANKRD49, PARP8, POGK, SP4, DENND5A, PRRG1, MMP25, CPNE3, IRF8, CD53, KAT2B, TNFRSF11A, MRTFB,
VPS50, CCBE1, TMEM168, DCTN4, TCF12, EPHA3, PLXNB3, NSMAF, ZNF143, LRCH3, BGN, IKBIP, STRA6, CDK2, TUBGCP4, PPFIBP1, ITGAV, MORC3, RIC8B, EOMES, SEMA6A, ARHGAP12, SIKE1, TTC21B, TMCO6,
NOSTRIN, ADPRM, TOP2B, CPA3, FRY, CPD, BMPR2, G2E3, SRGAP2, RNF145, CD86, PARP3, KLHL24, FBLIM1, TRIM33, TMEM254, PTBP3, SCN7A, PTPN7, GUCY1B1, NAALAD2, REEP3, ANKFY1, CPED1, DGKG,
MBNL2, LINS1, ASPH, NR3C1, AKAP11, CYTH3, PDGFRA, RPS6KA3, P2RY14, PLEKHM3, SPATA9, IGF2BP3, CX3CL1, DOCK2, SPRED1, PRPF40A, NRIP1, LNPEP, FOXD2, BMAL2, PKN2, PAXBP1, NGFR, BTK, CYRIB,
KHDC4, CST7, RC3H1, MARCHF7, CCNL1, KDM2B, TMEM47, TCP11L2, FNDC3B, CAPRIN2, GIMAP4, PEAR1, KRAS, CHD6, ACVRL1, N4BP2, RAB8B, PRICKLE2, FILIP1L, HACE1, KSR1, CGAS, NUP205, CYP20A1, DPYSL3,
PAG1, EFR3A, PIK3C3, IFT56, CAMK2D, TTC39B, NID1, TUG1, EEIG2, CTSC, FYB1, SH3PXD2B, PCNX4, GIT2, HBP1, PRKG1, USP25, APPL1, ATR, FGL2, NEK1, NOTCH3, FCER1G, CEP120, CEP192,
PRKCH, SMCHD1, ACP2, CEP290, ABCA1, SASH1, STAM, BMPR1A, TP53I11, RASGEF1B, CACNA2D1, GRB10, TNFRSF13C, CALHM6, TTLL10, RMND5A, A4GALT, PDE3A, ATRX, PBX1, RAPGEF6, POGLUT1, PHLPP1, RNF38, CEP162,
ARRDC4, CASP8AP2, SLX4IP, TGFBR3, PRDM1, GABRA3, IRAK4, ZMAT1, ITGA4, IL21R, AXL, USP34, ST3GAL4, PLEKHA2, CCR3, ZNF292, TENT2, HAPLN4, CWF19L2, LY9, SP100, JAK1, PIK3CG, FSD1L, ESYT2,
C21orf91, DDR2, ZNF329, ZNF667, RAPH1, GAS7, PHF20L1, TLR7, PPP1R12A, PBRM1, ARAP3, SGK3, DDX3X, TBL1XR1, PWWP2A, ZNF512, THEMIS2, DTX4, EXOC2, SLC4A10, CNOT6, SEMA5A, ADGRL4, HOOK3, FAM111A,
WDR19, THOC2, OGN, PTPRO, CNTLN, PXDN, TANK, VCPIP1, MMD, PCDH20, SERPING1, BRWD3, UBN2, NKAP, IFNGR2, GNPTAB, GALNT15, FBXO11, RPGRIP1L, MAP2K4, MITF, TIPE1, IREB2, TNIP3, WSB1,
MEF2C, EPB42, ZNF704, ATP8B4, SLC12A2, FRMD4A, ZEB1, STK17B, MARCKS, CCDC88A, TTC3, HDX, SIGLEC1, CYBB, ZC3H12D, PLA2G10, TRAFD1, SASH3, ZNF782, MAGI3, SDC3, APOBEC3H, ATP11B, RELCH, METTL4,
NFXL1, ATP8B3, NFKBID, TMOD3, ADORA3, BTG1, CDC40, SGCB, SF3B1, TGS1, CHIC1, DDHD1, HERPUD2, IL10RA, TNFRSF8, LRRC8B, ATF7IP, MOB1A, PIBF1, BOD1L1, PLEKHA4, PLAGL1, CREB5, CLTC, CEP55,
GNG2, RSBN1L, IVNS1ABP, CCR9, ATXN7L1, RUBCNL, ARL5A, DOCK4, PTPRC, CASD1, IFT80, CARF, SUPT7L, IL2RB, FGF2, TLR3, ARHGDIB, BNIP5, RASSF5, ZFP37, FHIP2A, RBM44, SOS1, ZKSCAN1, CEP170,
FRYL, N4BP2L1, ENPP4, KCNJ8, ARID2, ADAMTS6, ADRA1B, TRAF3IP3, STAP1, FBXL3, PIGM, ZHX1, ANGEL2, ANAPC1, POT1, MAN1A2, BNIP2, ZNF518A, MBTD1, FRMD6, DENND6A, HSH2D, NLRC3, FMR1, PLEKHA3,
ATP8A1, CENPL, TMED8, RASSF4, ASTN2, NF1, NAB1, ZNF644, HPS4, ZMYND15, PRKD3, C8orf48, NFKBIE, ZNF260, RASA1, MTMR6, ATP8B1, GSK3B, THBD, NPC1, DSE, ARHGAP28, ALMS1, STAG2, SNX13,
GYPC, IFIT2, NEB, IL33, CALCRL, TBC1D8, KLHL28, ARHGAP30, GPR18, OSBPL3, PHTF1, PIAS1, KLHL15, ITGB1, CCDC171, MCPH1, RAB7B, AP5M1, CIITA, SERINC1, CCDC138, PIK3AP1, NEDD9, ELOVL5, ADGRG2,
ATP2B1, SLC22A15, FEM1C, ZMYM2, SPAAR, RPS6KA5, ELMOD1, RGS5, JMJD1C, PSIP1, WDHD1, MTPN, TMX4, NRROS, PDE7B, CLK1, HDAC9, TPST1, ZC3H11A, RHBDD1, TOX4, LDLRAD1, IL6ST, AKNA, DPY19L3,
SNX2, IFNAR1, ETS1, SLC41A2, CEP97, KIZ, KLHL5, IL16, KBTBD7, RFX3, TTC7B, RSBN1, C1orf162, PRKACB, UEVLD, TASL, RHOQ, TJP1, RHOU, TMX3, KCNK6, GAB3, MBNL1, LPXN, GIMAP8,
SIRT1, DMD, HIVEP2, RSF1, CSTF2, ZDHHC20, DSG3, CP, SMC5, PTPN22, TMEM232, CYRIA, ACAP2, AMPH, ERAP1, SERINC3, ARL13B, CCDC33, RAI14, C8orf90, ZFP36L1, FIGN, APOBEC1, BTNL2, SPPL2A,
FOXC2, CCNG2, CCDC66, SELPLG, FCHO2, TWSG1, CD47, REN, RSAD2, ZNF148, CXADR, VMA21, RSRP1, PUM2, CNOT2, ZBTB6, AASDH, NAPEPLD, TNFRSF9, TRAF6, SPP1, CCNT2, ANGPT2, CEP135, PCDH18,
MIER3, JRKL, LRCH1, ATAD5, NRP2, USP28, MED23, ZFR, SHPRH, DCN, BMP2K, TLR4, NETO2, ARHGAP31, DEK, LYST, AP1S2, KCTD10, RAB43, MTHFR, NEDD4, FAM204A, CDH5, C9orf72, TTC17,
SANBR, FGD5, UNC93B1, ARHGAP26, CASP2, MEIS1, DNAAF11, PFKFB2, PEAK1, TNFRSF10B, CD46, PAN3, AQR, DLC1, NEMF, FAM13B, IMPACT, GTF3C3, EXOC6B, CSNK1G1, GPR37L1, NEU3, IFNAR2, IKZF2, ZNF280D,
SNX33, TNIK, RBL1, REL, PPP1R9B, ITGA1, EXOC1, CKAP5, TAB3, MAP3K7, LATS1, EGR3, LINGO2, DOCK11, VCAM1, LPAR1, OSMR, RAB11FIP2, SPTBN1, CD180, SNAI1, ADAM17, PRPF39, CASS4, SH2B3,
SLC4A7, LRMDA, EFCAB14, STK4, LAPTM5, POMK, TAF1, ARK2N, ETFBKMT, API5, CSF1R, CCDC50, IRF2, FGD4, NUB1, SH3BGRL, HGF, ULBP1, USP45, CEP85L, ZNF182, B3GALT1, FLT4, SP1, GJD4,
CA13, RAB12, FNBP4, DMTF1, CNTRL, MLLT3, CD44, TCAF1, AIM2, PDGFRB, DCLRE1C, STK10, CAST, KDM6A, PLAC9, SMARCA5, TMEM165, ORC3, UBA7, PNRC1, MARCHF1, FHAD1, RBPJ, BRMS1L, TAOK1,
ULK2, ADAM19, CNOT6L, ZNF366, TAGAP, SENP7, SPATA7, ZNF317, RABGAP1, CCDC14, SRSF12, TRAM2, TMTC3, RESF1, CHST15, SON, SMARCAD1, ZNF606, ODF2L, GGPS1, DOCK8, TMEM184C, TAF1B, EPB41L2, SIN3A,
GAPT, TLR8, USP9X, BMAL1, ARHGAP29, RNF144A, MARF1, CASK, TMEM156, EIF2AK4, CATSPERQ, RASA4, ANAPC4, ADAM10, BIRC2, RUNX2, SPNS1, FOXP1, PON3, KDM4A, CELF2, JAK2, XIAP, XRN1, WDR44,
SHE, DSN1, BTBD8, NCR1, RGS14, EVI2B, DNAJC10, TRIM36, NONO, TBC1D23, CCDC152, INPP5D, CCND2, SLC35B3, MAN2A2, SMAD5, CCDC39, C18orf54, TOR3A, HDGFL3, PARP4, ASCC3, NIN, ELMOD2, DENND10,
CASP7, FNIP1, MDM2, ZYG11B, GOLIM4, TTC14, NUP133, MEF2A, TMEM67, HLTF, EBF1, UGCG, DNAL1, C3orf70, KANK1, ARHGAP15, ACTL10, PLEKHO2, DPY19L4, FBXO38, SLC30A7, SMC4, NEBL, ARID5B, ZNF221,
SCN2A, FRS2, SPOPL, NLRC5, FYTTD1, BACH2, GRK5, NEMP2, PCMTD2, ZNF280C, PLD4, SACM1L, CEP41, MMP28, WRN, SP3, IGF2BP1, CD2AP, TNS3, AVL9, GABPB1, HSD11B1, CHM, RAPGEF5, PTPRE,
ASCL4, ANTXR2, JAM2, ESAM, SRSF11, RB1CC1, F8, SKP2, ANO4, SLC1A2, GPATCH2L, PRKX, SLC43A3, ROBO4, ZNF638, GPM6B, IL6R, LACC1, ARRB1, KDM5A, KIFAP3, FXYD1, PRKCB, KANSL1L, CYSLTR1,
QKI, SLCO5A1, CYP27B1, PMEPA1, MS4A14, NEK7, F2R, TRIM23, PTGER4, STOX1, PTBP2, IL18, FOXN3, MON2, SPATA1, GPR85, PCSK2, AIG1, TGFBR1, MTF2, PTPN4, LIMS1, MAPK9, BICD1, BAZ2B,
GNB4, ADA, RNF141, PLGRKT, SAMD12, GTF3C4, SYNJ1, KLHL6, ANKRD44, CYFIP1, ARNT, ZSCAN26, TBC1D8B, NCKAP1L, U2SURP, FRK, NXPE2, FCHSD2, RBM26, ACSBG1, SASS6, HAS2, OTUD4, EML4, IL27RA,
TIA1, MGA, PABIR2, RASGRP1, FLI1, PPP4R3B, PIK3C2A, DYNLT4, FGD6, NUP155, CDC23, CEP126, MLLT10, DZANK1, CD40, COLEC12, LCORL, RGS3, IRF1, IKZF4, ZEB2, BRIP1, ST6GALNAC4, KCTD12, UBE2D1,
CAPZA1, DHX40, OFD1, NKAPD1, COL14A1, MID2, PIK3CD, ICOSLG, MX1, TLR1, ERCC6L2, MALT1, ZC3HAV1, THOC1, CCP110, MSANTD2, OOEP, RBMS1, PREX2, RNF150, RAC2, GCC2, MINDY2, OR5AU1, PPHLN1,
NPAT, DDX43, CFAP97, TNKS, GZMA, PLEKHG7, ALDH1A2, BBX, SCARB2, ZFAND5, ELF2, MOB3A, EML5, PIP4K2A, APAF1, SCLT1, PCM1, PRF1, EPSTI1, SIAH1, NCK1, LAX1, SCN3A, CSGALNACT2, RNF32,
C16orf54, TRPC3, PID1, AKAP7, ALG10, ZC3H14, TBC1D2B, MYO1G, LAYN, MMS19, MYO1B, ICE2, GSAP, NPAS2, QSER1, PCDHB15, KCNMB1, UBXN7, CYP4V2, DOCK10, WDFY2, CYP1B1, SEPTIN7, RNF19A, LY86,
KIAA1328, RBL2, GPBP1L1, ZFP91, KIAA0586, FBLN5, INVS, CTTNBP2NL, HEATR5A

Study: GSE193282
Link: https://rummageo.com/term-search?q=GSE193282
